Experiment: ATF4 KO HEK293 HUMAN GSE97384 RNASEQ DOWN
Species: Homo sapiens
Database: ChEA3 benchmark signatures
Content: genes that go down after a single transcription factor is knocked out, knocked down or overexpressed (GEO study)

Genes (423):
AARS1, ACLY, ACTG1, ACVR2B, ADAM9, ADAMTS1, ADAR, ADNP, ADSL, AGL, AKAP11, ALDH18A1, ALDH1L2, ALDOA, AMOT, ANKRD11, ANP32B, ANP32E, APLP2, APPL1, ARF1, ARFGEF2, ARHGAP5, ARID1A, ASNS,
ATAD1, ATAD2, ATF4, ATG2B, ATIC, ATP11C, ATP2B1, ATP5F1B, ATPAF1, ATXN2L, BCAT1, BCLAF1, BLTP3A, BLTP3B, BPNT2, BPTF, BRCA1, BRCA2, BTAF1, CA2, CA8, CALCOCO2, CALM2, CANX, CAPRIN1,
CARS1, CBS, CBX3, CCDC14, CCDC47, CCND2, CDCA7, CDH2, CEBPG, CECR2, CHD4, CHD7, CKAP5, CLIC4, CLTC, CNBP, CNOT1, COPB1, COTL1, CPSF3, CSDE1, CSE1L, CSNK2A2, CTR9, CUL4B,
DDB1, DDIT4, DDR2, DDX17, DDX18, DDX42, DDX5, DEK, DHX30, DHX40, DHX9, DNAJC13, DNAJC7, DOCK11, DSG2, DSP, DYNC1H1, DYNC2H1, ECPAS, EEF1A1, EEF1D, EEF2, EFTUD2, EIF1, EIF1AX,
EIF2S1, EIF2S2, EIF2S3, EIF3C, EIF3L, EIF3M, EIF4B, EIF4G2, EIF6, ENAH, ENO1, EP400, EPRS1, ERBIN, ERO1A, EWSR1, FAM199X, FANCD2, FAR1, FAT1, FEM1B, FLNA, FLNB, FLNC, FMR1,
FUBP1, FXR1, GAPDH, GARS1, GART, GLG1, GLUL, GPT2, GRB10, GRPEL2, GSE1, H1-0, H1-2, H3-3B, HAUS6, HDLBP, HELZ, HMGB3, HNRNPA1, HNRNPC, HNRNPDL, HNRNPL, HNRNPR, HNRNPU, HSP90AB1,
HSP90B1, HSPA9, HSPD1, HSPH1, HUWE1, IARS1, IARS2, ID4, IDE, IGF2BP1, ILF2, ILF3, IPO5, IPO7, IREB2, IRS4, ITPR3, IVNS1ABP, KAT7, KCTD12, KDM1A, KDM1B, KHDRBS1, KIF1A, KIF1B,
KMT2A, KPNA6, KPNB1, LARP1, LARS1, LCOR, LDHA, LDHB, LIN7C, LMNB1, LRATD2, LRCH2, LRP2, LRPPRC, LRRC8D, MACF1, MAN1A2, MAP1B, MAP4, MARCHF6, MARS1, MATR3, MCM3, MCM4, MED13,
MED13L, MGAM, MIB1, MORC4, MSI2, MT-CO1, MT-ND4, MT-ND4L, MT-ND5, MTAP, MTHFD1, MTHFD1L, MTHFD2, MTR, MYC, N4BP2L2, NAP1L1, NAP1L4, NARS1, NAT10, NBR1, NCKAP1, NCOR2, NCR3LG1, NHLRC2,
NHSL1, NID1, NME2, NOC3L, NOL11, NOLC1, NOMO3, NONO, NPEPPS, NPM1, NPTX1, NSD2, NUDT21, NUP153, NUP160, NUP210, OGT, P4HB, PABPC1, PAICS, PANK3, PARP1, PAXBP1, PBRM1, PCBP2,
PCDH9, PCK2, PDCD11, PDS5A, PDZD8, PGD, PHF6, PHGDH, PHIP, PIK3C2A, PITPNB, PKM, PLS3, PMAIP1, PNISR, PNN, POLR2B, PPFIA1, PPP1CB, PPP5C, PRDX1, PRELID3B, PRKAR1A, PRKDC, PRMT1,
PRMT3, PSAT1, PSMD12, PSME4, PTPN11, PTPN13, PUM1, PYCR1, QSER1, RAD21, RAD50, RAN, RBBP7, RBM39, RBM5, RCC2, RCN1, RHOA, RHOBTB3, RLIM, RNMT, RO60, RPL13A, RPL14, RPL22,
RPL3, RPL32, RPL4, RPLP0, RPLP2, RPN1, RPS2, RPS21, RPS3, RPSA, RRM1, RUNX1T1, SARS2, SBNO1, SCFD1, SEC31A, SEC63, SESN2, SET, SETD5, SETD7, SF3B1, SHMT2, SIKE1, SLC16A1,
SLC1A5, SLC22A5, SLC25A36, SLC25A6, SLC39A14, SLC39A6, SLC3A2, SLC7A1, SLC7A11, SLC7A2, SLC7A5, SLIT2, SMARCA1, SMARCA4, SMARCAD1, SMARCC1, SMC3, SMCHD1, SND1, SNRNP200, SNRNP48, SNX5, SNX6, SOD1, SPAG9,
SPTBN1, SSR1, STAG2, STC2, STK26, STRN, STT3A, SUPT16H, TANC2, TARS1, TBC1D4, TBL1X, TEAD1, TENM1, TEX15, TFG, THOC5, THRAP3, TLK1, TM9SF3, TMEM170B, TMEM248, TNPO1, TOMM20, TOMM70,
TRIM25, TRIM33, TRIM37, TRIP12, TRPS1, TRRAP, TSC22D3, TSEN15, TUBB2A, TUBB2B, TXLNG, TXNDC5, U2SURP, UBA6, UBC, UBR2, UBR4, UBR5, UGGT1, URI1, USF3, USO1, USP24, USP34, USP9X,
VEGFA, VHL, VPS13C, VPS35, VSIG2, WARS1, WDR74, WNK1, XBP1P1, XPO1, XPOT, XRCC5, XRN2, YARS1, YBX3, YWHAZ, ZBTB10, ZBTB11, ZC3H15, ZNF24, ZNF518A, ZNF664, ZZZ3
